Set: BF-54-GX35_0.01uM
Species: Homo sapiens
Database: Harmonizome dataset NIBR DRUG-seq U2OS MoA Box Gene Expression Profiles
Description: Dose=0.01uM (Novartis)
Set type: drug perturbation
Association: gene-drug perturbation associations by differential expression of gene following drug perturbation
Measurement: gene expression by RNA-seq

Increased expression (4):
MYL6, THOC6, MDK, RPL28

Decreased expression (1):
- HRNR (hornerin)
